# CPC004 PC3 6H-amg 9810-10.0

Organism: Homo sapiens
Source: Enrichr library LINCS L1000 Chem Pert
Set type: genes differentially expressed after treatment with a drug or compound
Resource: https://clue.io/

Up-regulated or higher (18):
ACTL7A, ARHGAP19, BLTP1, DCAF11, GALR2, ISL1, ITGA2B, KATNA1, MLNR, PKLR, POLR1HASP, SFN, ZNF839, ZNF84, ZNF93, ZNRF4, ZP2, ZRSR2

Down-regulated or lower (8):
- TARBP1 (tRNA guanosine 2 -O-methyltransferase TARBP1)
- ASGR2 (asialoglycoprotein receptor 2)
- C2CD2 (C2 calcium dependent domain containing 2)
- CRX (cone-rod homeobox)
- APOC4 (apolipoprotein C4)
- OXA1L (OXA1L mitochondrial inner membrane insertase)
- BTBD7 (BTB domain containing 7)
- GRN (granulin precursor)
